# GSE239688 4 V 3 CANAGLIFLOZIN HUMAN

Organism: Homo sapiens
Source: Enrichr library RummaGEO DrugPerturbations 2025
Set type: genes differentially expressed after treatment with a drug or compound
Resource: https://rummageo.com/

Up-regulated or higher (735):
ABCA1, ABRAXAS1, ABTB1, ACAD11, ACSF2, ACSM3, ACTA2, ADA, ADAM23, ADAM7, ADAMTS7, ADCY8, ADGRA1, ADGRG1, ADGRL2, ADGRL3, ADM2, AEN, AKR1C3, ALDH1L2, ALDH2, ALDOC, AMIGO2, AMZ2, ANGPTL4,
ANKMY2, ANKRA2, ANKRD22, ANKRD34B, ANKZF1, ANTXR1, ANXA4, APOBEC3F, APOE, APOLD1, APP, AQP7, ARHGAP20, ARHGEF2, ARHGEF25, ARID3A, ARL10, ARL13B, ART5, ASB4, ASCC3, ASIC1, ASTN2, ATF7IP, ATP7A,
ATXN2L, ATXN3, AZIN2, B3GNT5, B4GALNT3, B4GALNT4, BACE2, BAX, BBC3, BCAT1, BCL11A, BEX4, BICC1, BIN1, BIVM, BLNK, BMF, BMP5, BNIP3, BNIP3L, BRSK1, BTBD2, BTG1, BTG2, BTG3,
BTN3A1, BTN3A2, BTNL9, C1D, C1R, C3orf18, CACNB4, CALD1, CAMLG, CAPN2, CASKIN1, CAV1, CAV2, CBFA2T2, CCDC15, CCDC80, CCDC88C, CCNB1IP1, CCNG1, CCNG2, CCNI, CCNL2, CDC50A, CDH17, CDH19,
CDK18, CDKL5, CDKN1C, CDON, CDPF1, CELF3, CEMIP, CEMIP2, CEP170, CERS6, CFAP251, CGNL1, CHPT1, CHST2, CIB2, CLCF1, CLK3, CLSTN3, CLYBL, CMBL, CNKSR3, COL4A5, COL5A1, COQ8A, CORO1C,
COXFA4L2, CP, CPAMD8, CREBRF, CROT, CRTAC1, CRYBG1, CSNK1E, CSRNP3, CTDSP2, CTIF, CTTNBP2NL, CXXC4, CYFIP2, DACT3, DBN1, DCP1B, DDB2, DDC, DDIT4, DENND4C, DEPTOR, DGKH, DHRS3, DHX36,
DNAAF9, DNHD1, DNMT3A, DOCK4, DRAM1, DSCAM, DSPP, DUSP6, DYM, DYRK1B, DZIP1, ECE1, EDA2R, EEF1D, EEF1G, EEF2, EFNA1, EFNB3, EGFR, EGLN3, EGR1, EHF, EI24, EIF2AK4, EIF2D,
EIF3C, EIF3D, EIF3F, EIF3H, EIF3L, EIF4A2, EIF4B, ELAPOR2, ELMO1, ELMOD1, ENC1, ENO1, EOMES, EPHA1, EPHA2, EPHA7, EPOP, EPS8L2, ERBB3, ERN1, ESPN, ETNK1, ETV7, EZH1, F2R,
F2RL1, F5, FAM117A, FAM117B, FAM13C, FASN, FAT1, FAXDC2, FBF1, FBXO22, FBXO32, FBXO44, FCGRT, FCHO1, FDXR, FER, FLNC, FMNL2, FOXD3, FOXK1, FOXN3, FOXO3, FRAS1, FRMPD2, FRY,
FSCN1, FZD7, FZD8, GAA, GABRA2, GADD45A, GALNT3, GAPDH, GAREM1, GATAD1, GATAD2B, GBP1, GC, GDF15, GDNF, GIPR, GLS2, GLYAT, GMNC, GNAI1, GNAS, GNPTAB, GOLGA8B, GPC2, GPM6A,
GPNMB, GPR155, GPRIN3, GRAMD1A, GRB10, GRB7, GRHL3, GRID2IP, GUCY1A2, HBE1, HDAC5, HDAC7, HECTD4, HES2, HES6, HLA-DMB, HMGA1, HNRNPA1, HOMER1, HOMER3, HOXB13, HPCAL1, HPN, HPSE, HSPA12B,
HSPG2, HTR1F, ICAM5, IER5, IFI30, IFIH1, IFITM1, IFITM2, IFITM3, IFNGR2, IGBP1, IGF2BP2, IGFBP2, IGSF9B, IL17RD, IMPDH2, INAVA, INKA2, INMT, IP6K2, IQGAP2, IRAK2, IRF2BP2, ISCU, ITGA5,
ITGA6, JAG2, JARID2, JMY, JUP, KANK3, KCNJ3, KCNMB4, KCNN1, KDM3A, KDM5B, KDM6B, KDM7A, KIAA1217, KIAA1958, KIF5A, KIFC3, KLC4, KLF5, KLF9, KLHL24, KLLN, LAMB3, LARGE2, LARP6,
LATS2, LCA5, LDB2, LETMD1, LGI2, LIF, LIFR, LMNA, LOC112694756, LOX, LPCAT4, LRATD1, LRIG2, LRP12, LTA4H, LTBP1, LTBP3, MAN2A1, MANBA, MAP1B, MAP2K2, MAP3K12, MAP3K21, MAP4K4, MAPK8IP3,
MAPT, MARCHF6, MARF1, MARK1, MAST3, MDM2, MDM4, MEF2C, MEGF9, MEIS1, MERTK, METAP2, MEX3A, MFSD6, MINPP1, MISP, MKNK2, MKRN1, MLXIPL, MMAB, MMP11, MMP12, MMP7, MMS19, MOGAT1,
MON2, MRPL10, MRPL13, MSN, MSRB3, MTA1, MTHFD1L, MXD4, MXI1, MYBPC1, MYC, MYCN, MYO6, N4BP2L1, NADSYN1, NATD1, NBAS, NBEA, NBEAL1, NBPF8, NDRG1, NEIL2, NFATC4, NHSL1, NINJ1,
NKX3-1, NLE1, NOB1, NOL4L, NOP53, NOPCHAP1, NOTCH1, NOTCH2, NPAS1, NPNT, NR1D1, NRN1, NTPCR, NUDT4, NUP214, OGA, OGFRL1, OGT, OLFM2, ORAI3, P2RY1, P4HA1, PABPC1, PABPC1L, PABPC4,
PACSIN3, PAIP2B, PALM, PAPLN, PAPSS1, PAPSS2, PARD6G, PARP8, PBX1, PBXIP1, PCDHB10, PCDHB6, PCED1B, PCNX2, PCSK6, PDCD4, PDE9A, PDGFC, PDK4, PEAK1, PELI2, PFKM, PGF, PGK1, PGPEP1,
PHC1, PHF21A, PHLDA3, PHLDB1, PIK3C2B, PIK3IP1, PITPNC1, PLEKHA2, PLEKHA4, PLEKHG5, PLEKHH1, PLK3, PLOD1, PLOD2, PLSCR3, PLXDC2, PLXNB2, PM20D1, PNISR, PNKD, PNRC1, POGZ, POLH, POLL, PORCN,
POU3F2, PPM1D, PPP1R15B, PPP1R1B, PPP1R3B, PPP2R2A, PRAG1, PRCP, PRDX1, PRKCD, PRKX, PROCR, PRPF40B, PRR16, PRR7, PRRG1, PRSS8, PRUNE2, PSD4, PSMD9, PSTPIP2, PTEN, PTGR2, PTK7, PTMS,
PTOV1, PTPN14, PTPRB, PTPRF, PTPRS, PTPRU, PYGL, QSOX1, RAB17, RAB39B, RACK1, RALGAPA2, RALGDS, RAP2B, RB1CC1, RBMS2, REEP2, RELB, RETREG1, RFLNA, RFNG, RFX3, RFX5, RFX7, RGS7BP,
RHOQ, RILPL2, RIMS1, RIN2, RINL, RIPK4, RIPOR2, RNF122, RNF128, RNF150, RNF152, RNF169, RNF175, RNF217, RNF24, RNF44, ROBO3, RPL12, RPL13A, RPL18, RPL18A, RPL27A, RPL28, RPL3, RPL36,
RPL4, RPS19, RPS2, RPS27L, RPS3, RRM2B, RSRP1, RYR1, SALL2, SAP30L, SATB1, SAV1, SBF2, SBSPON, SCN4B, SDCBP2, SEC14L2, SEMA3C, SEMA3D, SEMA6D, SERINC5, SERPINB5, SERTAD2, SESN1, SESN2,
SESN3, SETD5, SFTPA2, SHANK3, SHROOM2, SIDT2, SIPA1L2, SLC12A4, SLC12A6, SLC16A3, SLC16A4, SLC25A36, SLC25A6, SLC27A1, SLC35D2, SLC37A2, SLC38A2, SLC40A1, SLC41A1, SLC45A3, SLC4A10, SLC60A1, SLC6A6, SLC7A2, SLC8A2,
SLC9A7, SLCO5A1, SLITRK5, SLTM, SMIM10L2B, SNCA, SNRK, SOBP, SOD3, SOS1, SOX11, SOX12, SOX21, SOX4, SPATA18, SPATC1L, SPRY1, SPRY2, SPTBN4, SRPX, SRRM4, STAT5A, STEAP2, STOM, STX16,
STX3, STX6, STXBP1, SYT15B, SYT7, TAB2, TAC3, TACC2, TAFA2, TAGLN, TBC1D1, TCEA3, TCP11L2, TEF, TENT5A, TES, TFRC, THRB, TIPE2, TJP3, TKT, TM7SF3, TMC6, TMC8, TMEM131,
TMEM131L, TMEM229B, TMPRSS4, TNFRSF10B, TNFRSF10D, TNFSF15, TNK2, TNKS, TNNC1, TNS3, TOMM20, TP53INP1, TRAF3IP2, TRANK1, TRHDE, TRIAP1, TRIB3, TRIM13, TRIM15, TRIM21, TRIM5, TRIM52, TRIM7, TRIM9, TSPEAR,
TTBK2, TTC3, TTC39B, TTC7B, TTLL6, TTYH3, TUT4, UBE2H, UBL3, UBR5, UBTD1, UBXN7, UGT2B10, UGT2B15, ULBP2, ULBP3, USH1C, UTRN, VCAN, VEGFA, VPS37D, VPS51, VRK3, VWA5B2, WDR27,
WDR54, WDR59, WIF1, XPC, YBX3, YEATS2, YES1, YPEL2, YPEL3, ZBED6, ZBTB20, ZBTB37, ZC3H6, ZFC3H1, ZFP36L1, ZFP62, ZFP90, ZKSCAN1, ZKSCAN8, ZMAT3, ZNF217, ZNF337, ZNF358, ZNF385A, ZNF496,
ZNF581, ZNF608, ZNF654, ZNF697, ZNF775, ZP3, ZSCAN18, ZSCAN2, ZSCAN30, ZSWIM4

Down-regulated or lower (897):
PRIM2 DDX3X RER1 BCL2 STMN1 AMPH ARHGAP26 SCARA5 MAGEA1 NDUFA6 SLC4A2 NAA60 ZGRF1 SLF2 ALG5 TCF7 GPER1 PPP3CA TIMP3 GINS4 GULP1 FERRY3 NRM SLC43A1 CLMN
TMEM70 HAUS5 FBXO21 PSMD1 FANCD2 CDK5RAP2 CRIP2 ESCO2 SLC10A3 SLFN11 LMNB2 RND1 SLC71A2 PPP1R10 GPATCH11 OAS3 TMEM201 M6PR UBTF IPO9 TNRC18 CEACAM6 UBR7 PRXL2B MAGOHB
TMEM237 RFC4 MDC1 SMPDL3A DHTKD1 NFATC2IP SLC25A13 UACA ATP6V0A2 CHRNA2 POMT2 PSMC3IP KANK2 PSRC1 NAP1L4 TEX30 YWHAH GSTA3 PPIF RBBP8 ZFAND2A LLPH DHFR NLGN4X ZNF620
LYRM2 IQCC KIF23 UBAC1 CCNA2 FANCA SH3D19 ZDHHC23 LRRC45 DERL3 B3GLCT KIF18B CSTF2T PKIB NEMP1 KRT7 USP37 HNRNPUL1 RHOU RTN1 ARHGAP23 WWC1 PIP4K2C SSX2B CD9
SLCO2A1 IVD MYO19 KIFBP SVIP FGFR1 TRPV3 SAXO6 CEP15 NOP58 SFMBT1 MYBL2 HSPA5 SPDL1 RELL1 PCLAF KCNH6 GPT NSMCE3 TOPBP1 NEIL3 SLC6A17 KIF11 SOAT2 KNL1
YWHAG ERLIN1 ZDHHC12 NAGA PCYT2 COMMD4 FEN1 PCDH11X ADCK2 HMGN2 JPT2 FAM111B RIPK1 CBX7 VPS26C MCM5 STIM2 MCM8 ACKR4 NGRN MCM6 PRC1 RACGAP1 URB2 MUSK
TUBB VPS36 ERVMER34-1 DUSP12 ARTN EID1 CCDC138 EVA1C E2F1 POLE ROCK2 USP54 NRGN TUBGCP3 ACADL SMC4 FICD TACC3 FYRD1 HIPK2 CHRNB2 RNF185 CHPF2 RUSC1 PGBD5
THEM6 TRIM37 CSPG5 FADS2 PSMC2 SHISA3 MPDU1 CHEK1 POLA2 SF1 NCAPG FBXO5 DUSP2 SMC1A ZNF367 CENPO TBC1D31 SNRPD3 SPAG5 SH3BP4 SMC5 DNAJC3 CTCF GTSE1 DNAJB11
GMNN NSD2 SLBP SCIN EZH2 MRM2 PHGR1 CKAP2L NCAPD3 RTKN2 SLC61A1 HTR3A HSPB8 MAPRE1 POLA1 CANT1 ERC2 LCMT2 IVNS1ABP CDC25A CFC1 IRX3 MARVELD3 MT2A SLC22A3
ERCC6L TFDP1 STIMATE KLK2 HJURP TSPAN1 KCNMA1 ABCG2 ADAMTSL4 SYNE3 USP1 TSPYL4 EMP2 POTEF DUS4L-BCAP29 ARL2BP ASF1B IQGAP3 TRIP13 CTNNAL1 RRAD NETO2 FOXD4L5 SLC2A4RG ACP2
POLR3H GTF3C6 NOLC1 NQO2 UBIAD1 CDCA2 METAP1 CREBL2 RFC3 RDM1 BDP1 PCNA SFR1 CCP110 DONSON FOXRED2 MCM3 CREB3L1 ITGAV GOLIM4 RNF6 HAUS1 TK1 SNTA1 NAGK
MMS22L NEDD1 FUCA2 C9orf152 ACSL1 KLKB1 XRCC2 SHISA9 EPHB3 SPATA33 SPC25 LRR1 IDH3A LIN54 E2F7 CPNE4 SRSF7 ZG16B PCYOX1L TRA2B NAV1 GBA1 FZD1 CENPU PIGM
SRSF3 KRT81 STXBP5L CCKBR GABBR2 REXO5 UCP2 RBBP7 CASP7 FOXD4 CEP78 BANK1 FANCI SKA1 CARHSP1 CALM1 BASP1 GALR2 BRI3BP TRA2A PRKAR1A ZNG1A LRRFIP1 IQGAP1 PPP2R1B
PAFAH1B1 SCARA3 C21orf58 LPL F3 HOPX TOX4 RAD51 SPIDR DCXR ATP12A CALU ARMCX4 STK39 NUP153 SLC7A8 JPH3 CDYL2 CDC5L NPR2 SHMT1 RFWD3 PHTF2 H2AX MAP3K6
TICRR SSX2IP ZFX PAXIP1 DDX46 USP43 RAD51AP1 UHRF1 EIF5 BAG1 NCAPH2 TMEM45B GNA11 CKLF NCAM2 AAK1 NCAPG2 TLNRD1 APLP1 CEP63 PRIM1 TSPAN13 TLCD3A HAUS8 DSN1
SCAMP4 BUB1B CDKN2C KBTBD8 INPP5A CDK2 PXMP2 LRRCC1 MLH1 KIF4A ELL2 IQCE UCK1 NDC80 KIFC1 DLX1 MAFB SENP1 GINS3 HNRNPF CLPTM1 TPX2 PTP4A2 GPR137C DNA2
NUSAP1 TTF2 VRK1 GRHL2 DPY19L1 RECQL4 DERA TEDC1 OPA3 MIS12 MESD ESPL1 CLU PMEPA1 PIK3R2 SLC37A1 SLC39A8 GCLM LRRC59 SNAP29 STARD7 ING3 SGO2 PVR RBL1
HBA1 GMPPB ALG12 TOP3A PARP2 TMEM106C PPY DNAJB1 AGFG2 KIF15 POGLUT3 FAIM2 CSGALNACT1 CKAP2 UTP20 CEP55 ZNF648 TONSL ID4 NES UNG CHST3 POLK UXT NPTXR
PXMP4 MRTO4 GRIN3A DEK ANLN ABHD11 MICAL2 MPHOSPH9 CDCA7 HACD2 ATP2A3 ZMPSTE24 MRPL57 SELENBP1 PCNT MKI67 MFSD2A KCNC4 CBFB GPRIN1 KIAA0319 SEZ6 KLK15 DIAPH3 TPBGL
MDGA2 RABEP1 TTLL7 PAQR4 PDXDC1 GFM1 CPPED1 ARID1A POLE2 SLC25A15 MAP3K20 NLRP1 SERINC2 SPOCK1 POLD1 H1-0 THRAP3 CYB561 MYH15 DHRS2 RFC2 H2AZ1 PHTF1 RECQL ICMT
TSPAN15 ANXA5 DEPDC1B E2F2 BICDL1 H2AZ2 SRBD1 SLC35F1 GINS1 TIMCC SLC1A4 RRP36 TTLL10 CTDSP1 PRMT6 TRIM35 CHCHD4 ADSS2 RMI1 UNC13B DDX39A CLSPN NEURL1 POLR1A CABLES2
SASS6 CHAF1A PAGR1 MCM4 ADAT1 KNTC1 SRSF2 VANGL1 POLE3 CDC6 MCM7 FXYD3 HAUS2 IRS2 SEPTIN10 MTERF4 MNS1 AP1G1 PRSS23 PABIR2 CMPK2 TIPIN SPTB TMSB15B SYNM
MRPS11 ANKFY1 BCOR CENPM HNRNPR TUBA1B SH3PXD2A ADGRB2 MCM10 SLC29A2 PIMREG KLK4 HSPA2 MCCC2 SRSF6 FERMT3 LMBRD2 CYREN GHR CLN6 CASP8AP2 PKMYT1 MTHFD1 UBE2L3 FIRRM
LMNB1 DTX3L RFC5 UBE2T ORC6 MAPK4 HGD SMC6 HSD11B2 NQO1 CDCA3 SLC25A10 NAAA SUPT16H BRCA1 DCAF6 FUT4 VDAC3 TUNAR C1QL4 CENPL CRYBA2 MLPH XRCC3 MBOAT2
HEXIM1 ATAD2 CHRNE DTYMK TLCD3B COQ7 PIGW SSX2 CNTNAP2 VSIG10L RAP1GAP LAMC1 KLHL42 TRAPPC10 ERI1 EME1 PYCR3 NUP50 DDIT4L CA12 C1orf116 THSD4 MSH6 CENPQ SUSD2
SHCBP1 CTSH ITGB5 ARHGEF39 DYNC2I2 PRRG4 CSRP1 PRKDC GLYR1 RAD51D MSH2 FAM222A PMM2 CDCA8 MMUT TIMELESS ID1 AGAP2 FANCC DIS3L MTFP1 INCENP TRMU JOSD1 GABRB3
SLC39A9 SMC1B PRADC1 SKA3 TMPO BLM PLK1 CAMK2B SPOUT1 LRRC14 CDC45 MAN2B2 FOXM1 BTBD6 SLC20A1 GCLC DNAJA4 ERVK3-1 NUP107 CRABP1 TMX4 RPP25 DNAJA1 GLB1L2 HELLS
FHDC1 KHK FOXRED1 MYO5C DNTTIP2 SUV39H1 IGFBP3 NUP58 DTL ABCG1 ABLIM3 LRIG1 PLIN4 DHX9 SLC43A3 STRIP2 SPECC1L CORO1A ZNF503 LIN52 HCFC1 ANP32E ACADM BARD1 WDR62
METTL21A KRT19 CPLX2 AOX1 RIBC2 COX20 BCLAF1 MPC2 TOE1 CENPI FIGNL1 CEP85 STIL IL17REL SRPRB DCLRE1A KIF24 DSC3 APOBR KRT80 SLC2A10 CNIH2 XNDC1N CEP128 KCNK3
PHETA2 RRM1 WDR76 TIMM10B VAPB SIVA1 TRIM36 PPFIA3 DAG1 DERL2 DIAPH1 KIF14 SF3B4 IMPA2 TOR1AIP1 PLAT TMEM192 SLFN13 FLVCR2 BCAM FGFR3 RAB3B CHAF1B RANBP1 RMC1
NCAPH ITPRID2 BRME1 NCOA5 PEA15 RNF168 COL4A2 GALNT15 ITPR3 CENPS-CORT ATOH8 NAT8 TFR2 CENPX PCSK7 DHDDS ZWILCH EFCAB11 CENPE KPNB1 PCYT1A ARHGAP11A ENY2 SMPD4 ALPL
SACK1D SMC3 CDC7 GUCD1 WDHD1 POLR1B DCPS MANEAL CBR3 C1QTNF2 PBRM1 KMT5A MDFIC PLA2G4F NOP56 CIP2A E2F3 DNAJC9 PGP CENPK MTUS1 NUP155 CENPF HSPB6 CDCA5
HID1 TLE3 NID2 SMIM10L1 NASP DNMT1 CENPN THAP7 MELK SPIN4 TMEM179 CBX5 DPYSL2 PAXX CDCA4 CFAP221 COX18 SMOC1 E2F8 TPM3 RNASEH2A DCLRE1B PDPK1 MROH6 SYT5
ZNF180 ARPIN-AP3S2 TMTC1 ZWINT SRSF1 LMF2 DLAT ZACN WDR7 ANKRD52 EIF4G2 C6orf132 MT1F PBK DLGAP5 LEMD3 DUT TCF19 RAB27A SMARCA1 CREB3L4 PAX5 BIRC5 CCND3 HOXA10
TMEM109 REXO2 ZFP91 SPC24 COLEC12 TEDC2 DNPEP TRIM3 MASTL DOCK8 HSPH1 RNF121 TBC1D2 MAGEA6 GK RRM2 PRPF4 RAB33B RBM8A TELO2 AK1 HAT1 TYMS REEP3 XK
EIF4G1 DYNLL2 EPHB6 CCNE2 FAM13B EXO1 PLEKHG2 ECHS1 FUBP1 EXTL3 TRMT6 HNRNPAB SNX19 BRIP1 RORC TUBG1 GSR ARHGEF37 GINS2 SCGN SERHL2 MRPL35

Study: GSE239688
